# Afatinib_HS-578T

Organism: Homo sapiens
Source: Harmonizome dataset Tahoe Therapeutics Tahoe 100M Perturbation Atlas
Set type: drug perturbation
Association: gene-drug perturbation associations by differential expression of gene following drug perturbation
Measurement: gene expression by RNA-seq

Afatinib perturbation in HS-578T cell line (Tahoe Therapeutics)

Increased expression (100):
- ENO1 (enolase 1)
- HSP90AB1 (heat shock protein 90 alpha family class B member 1)
- COL6A3 (collagen type VI alpha 3 chain)
- MYH9 (myosin heavy chain 9)
- CDH13 (cadherin 13)
- CXCL8 (C-X-C motif chemokine ligand 8)
- EEF2 (eukaryotic translation elongation factor 2)
- STC1 (stanniocalcin 1)
- NPM1 (nucleophosmin 1)
- AHNAK (AHNAK nucleoprotein)
- ATP13A3 (ATPase 13A3)
- VIM (vimentin)
- SPOCK1 (SPARC (osteonectin), cwcv and kazal like domains proteoglycan 1)
- HSP90AA1 (heat shock protein 90 alpha family class A member 1)
- INHBA (inhibin subunit beta A)
- CALR (calreticulin)
- COL5A1 (collagen type V alpha 1 chain)
- PPP1R15A (protein phosphatase 1 regulatory subunit 15A)
- ASPH (aspartate beta-hydroxylase)
- PLOD2 (procollagen-lysine,2-oxoglutarate 5-dioxygenase 2)
- ITGA2 (integrin subunit alpha 2)
- RACK1 (receptor for activated C kinase 1)
- UBC (ubiquitin C)
- FTH1 (ferritin heavy chain 1)
- NFE2L1 (NFE2 like bZIP transcription factor 1)
- NAP1L1 (nucleosome assembly protein 1 like 1)
- NALF1 (NALCN channel auxiliary factor 1)
- MYO10 (myosin X)
- HIVEP2 (HIVEP zinc finger 2)
- NAV1 (neuron navigator 1)
- MT2A (metallothionein 2A)
- COL4A1 (collagen type IV alpha 1 chain)
- PCBP2 (poly(rC) binding protein 2)
- TMSB4X (thymosin beta 4 X-linked)
- EEF1A1 (eukaryotic translation elongation factor 1 alpha 1)
- BNIP3L (BCL2 interacting protein 3 like)
- RPL3 (ribosomal protein L3)
- CTNNA1 (catenin alpha 1)
- RUNX1 (RUNX family transcription factor 1)
- IGFBP7 (insulin like growth factor binding protein 7)
- ARRDC3 (arrestin domain containing 3)
- VCAN (versican)
- NAMPT (nicotinamide phosphoribosyltransferase)
- SPTBN1 (spectrin beta, non-erythrocytic 1)
- MACF1 (microtubule actin crosslinking factor 1)
- FMNL2 (formin like 2)
- RPL23 (ribosomal protein L23)
- RPS3 (ribosomal protein S3)
- FLNA (filamin A)
- B2M (beta-2-microglobulin)
- PHLDA1 (pleckstrin homology like domain family A member 1)
- TLN1 (talin 1)
- TNIP1 (TNFAIP3 interacting protein 1)
- HSPA8 (heat shock protein family A (Hsp70) member 8)
- SRRM2 (serine/arginine repetitive matrix 2)
- TRIO (trio Rho guanine nucleotide exchange factor)
- COL3A1 (collagen type III alpha 1 chain)
- JUN (Jun proto-oncogene, AP-1 transcription factor subunit)
- DOCK5 (dedicator of cytokinesis 5)
- PRRC2C (proline rich coiled-coil 2C)
- AP2M1 (adaptor related protein complex 2 subunit mu 1)
- IL6 (interleukin 6)
- RPS27A (ribosomal protein S27a)
- TIMP3 (TIMP metallopeptidase inhibitor 3)
- MARCKS (myristoylated alanine rich protein kinase C substrate)
- DPYSL2 (dihydropyrimidinase like 2)
- HNRNPA1 (heterogeneous nuclear ribonucleoprotein A1)
- RPS12 (ribosomal protein S12)
- CADM1 (cell adhesion molecule 1)
- SET (SET nuclear proto-oncogene)
- DNAJC5 (DnaJ heat shock protein family (Hsp40) member C5)
- EFNA5 (ephrin A5)
- IQGAP1 (IQ motif containing GTPase activating protein 1)
- APP (amyloid beta precursor protein)
- ATP2B4 (ATPase plasma membrane Ca2+ transporting 4)
- LIMS1 (LIM zinc finger domain containing 1)
- ERRFI1 (ERBB receptor feedback inhibitor 1)
- FAT1 (FAT atypical cadherin 1)
- TPI1 (triosephosphate isomerase 1)
- FLNB (filamin B)
- MYL6 (myosin light chain 6)
- RPL7 (ribosomal protein L7)
- EEF1G (eukaryotic translation elongation factor 1 gamma)
- SON (SON DNA and RNA binding protein)
- DIP2C (DIP2 acetate--CoA ligase C (putative))
- CD59 (CD59 molecule (CD59 blood group))
- DCBLD2 (discoidin, CUB and LCCL domain containing 2)
- KTN1 (kinectin 1)
- JARID2 (jumonji and AT-rich interaction domain containing 2)
- GNAI3 (G protein subunit alpha i3)
- RPL4 (ribosomal protein L4)
- PDIA4 (protein disulfide isomerase family A member 4)
- TPM3 (tropomyosin 3)
- HNRNPM (heterogeneous nuclear ribonucleoprotein M)
- ADAMTS6 (ADAM metallopeptidase with thrombospondin type 1 motif 6)
- ANTXR2 (ANTXR cell adhesion molecule 2)
- AXL (AXL receptor tyrosine kinase)
- SLC5A3 (solute carrier family 5 member 3)
- NCOR2 (nuclear receptor corepressor 2)
- CA12 (carbonic anhydrase 12)

Decreased expression (100):
FN1, GAPDH, IGFBP3, NDRG1, SPARC, RPL35A, IER3, SLC39A14, HSP90B1, FTL, HLA-B, PALLD, HMGA2, ACTG1, SPAG9, CYB5R3, MBNL1, LOX, TFPI, TPT1, CD44, NKAIN3, PDLIM5, MAP1B, ITGA5,
HSPA5, ZBTB20, COL1A1, DPYSL3, P4HB, VCL, COPB2, WSB1, OSMR, F3, GFPT1, WWTR1, MBD5, PDIA3, HP1BP3, ADM, MAP1LC3B, NABP1, EDIL3, VPS13B, DPYD, HILPDA, NREP, YWHAZ, TAPBP,
GNG12, EGR1, PXDN, LOXL2, RICTOR, EXT1, RPL28, TM4SF1, JMJD1C, NKTR, KPNB1, RPS11, RBM39, RAB7A, MON2, RNF19A, GOLGA4, VDAC1, FNDC3B, ARF4, JAK2, WASF2, DLG1, TPM4, NF1,
P4HA2, SBF2, MICAL2, RPS24, SMC5, PPIB, RAB6A, FAF1, UBE2H, COL1A2, ZFPM2, HMGCS1, TBC1D23, RPLP1, RPS6, ZNF644, ALCAM, PIEZO2, TSC22D2, RPS13, TGFBI, KCTD9, PRRC1, VMP1, ARFGAP3
